Set: Rift Valley fever virus_mouse_fibroblasts_GDS4216_microbe:168
Species: Mus musculus
Database: Enrichr library Microbe Perturbations from GEO
Study: GDS4216
Set type: genes differentially expressed after infection
Resource: http://www.ncbi.nlm.nih.gov/geo/

Up-regulated or higher (237):
2310022B05Rik, Pclaf, Morf4l1-ps1, Acat2, Actn4, Adam9, Antxr1, Ap3s1, App, Arxes2, Asah1, Atp5f1a, Atp5pb, Atp5pd, AY036118, Basp1, Bgn, Bmp4, Bpnt2, Calm1, Calm2, Calu, Canx, Capza2, Ccdc80,
Ccl2, Ccn3, Ccn5, Ccng1, Ccnl1, Cd164, Cd81, Cd9, Cdh11, Cdh2, Cdk2ap1, Cfl1, Chmp4b, Ckap4, Clptm1l, Cltc, Cnn3, Col11a1, Col12a1, Col1a1, Col1a2, Col3a1, Col4a1, Col4a2, Col5a1,
Col5a2, Col6a1, Col6a2, Col6a3, Col8a1, Col8a2, Creb3l1, Crtap, Csde1, Ctbp1, Cthrc1, Ctnnb1, Ddost, Dek, Dennd5a, Dnajb11, Dnajc9, Dpysl2, Ei24, Elovl5, Emc3, F2r, Fas, Fat1, Fbn2,
Fhl1, Fkbp9, Fn1, Fos, Frmd6, Fscn1, Fstl1, Gas6, Gbp2, Gdi2, Gm10335, Gm12191, Gm13363, Gm13430, GM19420, Gm2710, GM3601, Gm4076, Gm5643, Gnai2, Gnb1, Gng12, Grb10, Gtse1, H19,
Hacd1, Hint1, Hmgb1, Hmgn1, Hmgn2-ps1, Hnrnpab, Hnrnpk, Hsp90b1, Icam1, Ifitm3, Igf2, Igfbp2, Igfbp3, Igfbp4, Isg20, Itm2a, Kdelr2, Lamp1, Lamp2, Laptm4a, Lasp1, Lgalsl, LHFP, LOC100504949, Lox,
Loxl1, Ltbp2, Lum, Lxn, Manf, Mest, Mettl9, Mgp, Mmp2, Morf4l1, Morf4l2, Mtch1, Myadm, Myh10, Myh9, Myl12a, Myl12b, Nbea, Nckap1, Nedd4, Nfkbia, Oaz1, Olfml2b, P4hb, Pabpc4,
Pam, Pcna, Pcolce, Pdcd5, Pdgfrb, Pdia3, Pdia4, Pfn1, Pgrmc1, Plagl1, Plod2, Pmp22, Postn, Ppib, Ppic, Prdx1, Prmt1, Prrx2, Ptma, Ptn, Ptp4a2, Ranbp1, Rapgef2, Rbbp7, Rhoa,
Rhoj, Rnd3, Rpl11, Rpl13, Rpl18a, Rpl23, Rpl23a, Rpl27a, Rpl39, Rpl4, Rpn2, Rps12, Rps15, Rps2, Rps20, Rps23, Rps27rt, Rps3a1, Rpsa, Rrm2, Ryk, Scd2, Sdc4, Sec23a, Serpina3g,
Serpine2, Serpinh1, Sh3bgrl, Shisa5, Slit2, Sptbn1, Stmn1, Strn3, Stt3a, Stt3b, Sulf2, Sumo2, Svep1, Tagln, Tceal9, Tenm3, Tfdp1, Thbs1, Thbs2, Timp2, Tm9sf3, Tma7, Tmed10, Tmed2, Tmed9,
Tpm4, Tram1, Trp53inp1, Tspan3, Tuba1a, Tuba1b, Txndc5, Ugdh, Vcl, Vgll3, Ybx1, Ybx3

Down-regulated or lower (363):
Cldn12, Grpel1, Itga5, Fhl2, Ftl1, Ppp1r18, Srsf5, Fxyd5, Cdca4, Larp4b, Timm8b, Prg4, Inhba, Gar1, Rin1, Hmga2, Mcl1, Suclg1, Amotl2, Asns, Pnn, Ccn2, Gm11847, Slc29a1, Wdr43,
Eea1, Rars1, Nsun2, Id1, GM19558, Rpl36a, Cdkn2b, Sgk1, Snhg8, Gm6788, Nop56, 1700123O20Rik, Trib3, Csrp1, Litaf, Jun, Klf4, Lrrc8a, Gm7334, Ppp1r15a, Tsr1, Psma2, Tomm5, S100a4, Pgam1,
Gnl3, Timp3, Vasp, Klf13, Cnih1, Hax1, H2bc22, Snhg12, Sbds, Gsto1, Phf10, Phf23, 1110038B12Rik, Fus, Gars1, Arl4c, Mrpl43, Cstb, Rps27l, Slc3a2, Zyx, Rnf111, Cox6a1, Utp3, Atf4,
Srrm2, Filip1l, Plin2, LOC100505088, Snhg4, Nhp2, Cdc42ep3, Snai2, Vegfa, Magoh, Ifrd1, Eif5, Fam98a, Tnfrsf12a, S100a6, Ddx21, Ddx17, Zbtb18, Uqcrb, Rsl1d1, Dusp5, Eva1b, Gpx1, Slc7a5, Rbm7,
Got1, Gadd45g, Timp1, Chchd2, Nop2, Foxc2, Ywhag, Leprotl1, Psma4, Zranb2, Psmb5, Tgfb1i1, Btg1, Bcat1, Eif3c, Niban2, Skil, Crabp2, Eif3a, Pdap1, Loxl2, Rabggtb, Atf5, Gapdh, Smim15,
Snhg3, Gm3150, Klf2, Oser1, 2410006H16Rik, Gpx4, Scpep1, Abracl, Pck2, Eif3d, Sec13, Dnajb9, Mybbp1a, Rpl36al, Luc7l3, Rpl6, 6720475J19Rik, Gng5, Pdcd6, Nrbf2, F3, Fth1, Actg2, Ccn1, Nucleolin,
Rhob, Klhl26, Eif4ebp1, Hmox1, Eif4a1, Rpl7a, BC022687, Pprc1, Nudt4, Myc, Ddit3, Vasn, Jagn1, Phldb2, Timm10, Ppid, Nop58, Arpc3, Tns3, Mthfd2, Rbmxl1, Npm1, Klf6, Tmsb10, Ythdf1,
Psmd8, Nsmce3, Iars1, Psat1, Mcts1, Dynll1, Srm, Slc25a46, S100a10, Tmsb4x, Map7d1, Kti12, Imp3, Psmb7, Ythdf2, Eef2, Cstf2t, Mid1ip1, Utp4, Bccip, Psap, Wnk1, Rpl27, Zfas1, Phgdh,
Pkm, Shmt2, Akirin2, Ier2, 2310076G05Rik, Trim35, Egr2, Gabarapl1, Id3, Cct8, Hmga1b, Dancr, Eif1b, Slc7a1, Rpl3, Slirp, Hnrnph1, Nupr1, Apex1, Frmd4a, Rassf1, Lars1, Cks2, Rpl22l1, Trim32,
Phlda1, Cyb5r1, Phc2, Chac1, Rrs1, Pcbp1, Ruvbl2, Fermt2, Ftl2-ps, Sertad1, Bhlhe40, Wtap, Itpripl2, Aldh1l2, Socs5, Gadd45a, Pgk1, Ctla2a, Crk, Vmp1, Ubc, Tars1, Pfdn1, Hspd1, Erh,
Sertad4, Rps5, Eif3g, Arf6, Ints5, Mat2a, Slc20a1, Eif2b2, Ca2, 2410002F23Rik, Eef1e1, Fez2, Fem1b, Serpinb6a, Ckb, Blcap, Eif3j1, Vdac2, Dusp1, Mir100hg, Ankrd50, Rps21, Ccn4, Ghitm, Yrdc,
Tmem126a, Tgif1, Ifi30, Ipo7, Eif1a, S100a11, Zbtb35, Tsc22d1, Ptgs2, Mt2, Ndufaf4, Phlda3, Flna, Cdkn1a, Mrps22, Rpl19, Gjb2, Sars1, Mak16, Xbp1, Klf10, Ppp1r15b, Herpud1, Nup62, Plaur,
Mgll, C1qbp, Mrpl32, Csf1, Slc38a2, Tmem11, Actg1, Rab9, Anxa3, Eid2, Anxa1, Esf1, Gtpbp4, Cct2, Psmb4, Polr2l, Eif4a2, Eif2s2, Akap12, Zfp503, Ier3, Eif1, Atp5f1b, Mir22hg, Hspa8,
Hsp90ab1, Has2, Gm8096, Errfi1, Rpl35, Kpna2, Ero1a, Ajuba, Gas5, Taf9-ps, Ampd2, Il1rl1, Sqstm1, Anxa5, Grem2, Tmem185b, Uqcrc1, 4921524J17Rik, Ankrd1, Hnrnpf, Snhg1, Nuak1, Cited2, Pisd-ps1, Nme2,
Nars1, Cebpb, Gm10269, Pfdn6, Ddx3x, Serpine1, Zfp36l2, Psph, Amd1, Snord47, Hbegf, Timm8a1, Ass1
